# stachydrine-6805

Organism: Homo sapiens
Source: Harmonizome dataset CMAP Signatures of Differentially Expressed Genes for Small Molecules
Set type: small molecule perturbation
Association: gene-small molecule associations by differential expression of gene following small molecule perturbation
Measurement: gene expression by microarray

Increased expression (97):
ACRV1 ADGRG1 AGO4 AHNAK2 AKAP1 ANKRD7 ARL4D ATOSB ATP9A BCAT1 BCL3 BLTP1 C11orf16 CACNB3 CAMK2B CAND2 CCNK CCR9 CDK14 CDON CLCN7 CLGN CLTA CMKLR2 COQ8B
CPS1 CRTAC1 CTSZ CYP1B1 CYP2C19 CYP2C9 DRD1 DTX3 ECM2 EFR3B FBXO41 FSTL1 FZD9 GAD1 GRK2 GRM1 GRM7 GRPR HES2 IGL IL1B IL1RAPL2 INA KLF13 LPCAT4
LRRC75B MYH14 MYL10 NECTIN1 NFIB NR4A1 ODF1 OLFM1 PDE10A PHF1 PHLDA1 PLAC4 PPARD PPP2R3A PRDX2 PTGDS PVR RAB6B RAP1GAP RASA3 RELB RPA4 SCAND2P SDS SH3BP1
SIGLEC7 SLC35D1 SLC4A4 SPRR1A SULT4A1 TAS2R10 TFEB TIMP3 TLR8 TMEM63A TMPRSS3 TRIM3 UBE2I VCAN VIL1 VIPR2 VPS9D1 WDTC1 WHRN WIPI2 ZMIZ2 ZNF484

Decreased expression (99):
- ANKZF1 (ankyrin repeat and zinc finger peptidyl tRNA hydrolase 1)
- ANP32A-IT1 (ANP32A intronic transcript 1)
- ARC (activity regulated cytoskeleton associated protein)
- ARL15 (ARF like GTPase 15)
- AUH (AU RNA binding methylglutaconyl-CoA hydratase)
- BMP4 (bone morphogenetic protein 4)
- BTF3P11 (basic transcription factor 3 pseudogene 11)
- C1orf35 (chromosome 1 open reading frame 35)
- CAMK1 (calcium/calmodulin dependent protein kinase I)
- CAMK1D (calcium/calmodulin dependent protein kinase ID)
- CARMIL1 (capping protein regulator and myosin 1 linker 1)
- CCDC25 (coiled-coil domain containing 25)
- CCDC69 (coiled-coil domain containing 69)
- CENPO (centromere protein O)
- CENPT (centromere protein T)
- CHST10 (carbohydrate sulfotransferase 10)
- CHST8 (carbohydrate sulfotransferase 8)
- CLEC16A (C-type lectin domain containing 16A)
- CORT (cortistatin)
- CSF1R (colony stimulating factor 1 receptor)
- CUL9 (cullin 9)
- DMTN (dematin actin binding protein)
- DNMT3A (DNA methyltransferase 3 alpha)
- DZANK1 (double zinc ribbon and ankyrin repeat domains 1)
- EGFL7 (EGF like domain multiple 7)
- ERMAP (erythroblast membrane associated protein (Scianna blood group))
- ERN2 (endoplasmic reticulum to nucleus signaling 2)
- FAM204A (family with sequence similarity 204 member A)
- FAM86C1P (family with sequence similarity 86 member C1, pseudogene)
- FER (FER tyrosine kinase)
- GRB7 (growth factor receptor bound protein 7)
- GSTA4 (glutathione S-transferase alpha 4)
- GSTT4 (glutathione S-transferase theta 4)
- H2AC14 (H2A clustered histone 14)
- H3C2 (H3 clustered histone 2)
- HDAC11 (histone deacetylase 11)
- HNRNPA3P1 (heterogeneous nuclear ribonucleoprotein A3 pseudogene 1)
- HOXC8 (homeobox C8)
- IFI27 (interferon alpha inducible protein 27)
- IFI6 (interferon alpha inducible protein 6)
- IFIT1 (interferon induced protein with tetratricopeptide repeats 1)
- IFT140 (intraflagellar transport 140)
- IFT54 (intraflagellar transport 54)
- ING4 (inhibitor of growth family member 4)
- INO80D (INO80 complex subunit D)
- IQSEC2 (IQ motif and Sec7 domain ArfGEF 2)
- KRT15 (keratin 15)
- L2HGDH (L-2-hydroxyglutarate dehydrogenase)
- LAMP3 (lysosome associated membrane protein 3)
- LGALS4 (galectin 4)
- LRRC49 (leucine rich repeat containing 49)
- MTERF4 (mitochondrial transcription termination factor 4)
- NIPAL2 (NIPA like domain containing 2)
- NXPE3 (neurexophilin and PC-esterase domain family member 3)
- P2RX5 (purinergic receptor P2X 5)
- P3H1 (prolyl 3-hydroxylase 1)
- PADI3 (peptidyl arginine deiminase 3)
- PCOTH (prostate and testis expressed opposite C1QTNF9B and MIPEP)
- PHC1 (polyhomeotic homolog 1)
- POLR1F (RNA polymerase I subunit F)
- PRPH (peripherin)
- PRR4 (proline rich 4)
- PRSS22 (serine protease 22)
- PSG4 (pregnancy specific beta-1-glycoprotein 4)
- R3HCC1L (R3H domain and coiled-coil containing 1 like)
- RGS19 (regulator of G protein signaling 19)
- RNF126P1 (ring finger protein 126 pseudogene 1)
- RPL13P5 (ribosomal protein L13 pseudogene 5)
- SAYSD1 (SAYSVFN motif domain containing 1)
- SCGB2A2 (secretoglobin family 2A member 2)
- SEC61A2 (SEC61 translocon subunit alpha 2)
- SLC16A10 (solute carrier family 16 member 10)
- SLC44A1 (solute carrier family 44 member 1)
- SLC9A5 (solute carrier family 9 member A5)
- STAG3L4 (STAG3 cohesin complex component like 4 (pseudogene))
- STRN (striatin)
- STX1A (syntaxin 1A)
- TBC1D19 (TBC1 domain family member 19)
- TEDC2 (tubulin epsilon and delta complex 2)
- TGFB1I1 (transforming growth factor beta 1 induced transcript 1)
- THNSL2 (threonine synthase like 2)
- TICAM1 (TIR domain containing adaptor molecule 1)
- TMC7 (transmembrane channel like 7)
- TMEM212 (transmembrane protein 212)
- TMEM62 (transmembrane protein 62)
- TMSB15A (thymosin beta 15A)
- TNNT1 (troponin T1, slow skeletal type)
- TPRA1 (transmembrane protein adipocyte associated 1)
- TRABD (TraB domain containing)
- TRIM21 (tripartite motif containing 21)
- TTBK2 (tau tubulin kinase 2)
- TUBA3D (tubulin alpha 3d)
- TUBG2 (tubulin gamma 2)
- UBTD1 (ubiquitin domain containing 1)
- UGGT2 (UDP-glucose glycoprotein glucosyltransferase 2)
- ZBTB22 (zinc finger and BTB domain containing 22)
- ZBTB48 (zinc finger and BTB domain containing 48)
- ZNF286A (zinc finger protein 286A)
- ZNF442 (zinc finger protein 442)
